Compound: Prestwick-1082
Species: Homo sapiens
Database: DSigDB
Evidence: expression signature from Connectivity Map microarrays

Up in MCF7 cells (1):
HMOX1

Up in PC3 cells (2):
- EFNB2 (ephrin B2)
- NAV2 (neuron navigator 2)
